# LJP008 PC3 24H-entinostat-10

Organism: Homo sapiens
Source: Enrichr library LINCS L1000 Chem Pert
Set type: genes differentially expressed after treatment with a drug or compound
Resource: https://clue.io/

Up-regulated or higher (141):
ABCG1, ACKR3, ADH1B, ADIRF, AKAP12, AKR1B1, AKR1C1, ARHGAP29, ATF3, ATP1B1, BAMBI, BHLHE40, BIRC3, BST2, CACNA2D2, CAV2, CBR1, CCL20, CCN2, CD24, CDH1, CDH11, CDKN1A, CEMIP2, CES1,
CGA, CHMP1B, CLIC4, CNTNAP2, CPD, CPM, CRISPLD2, CSGALNACT1, CTSL, CTSV, CXCL8, CXCR4, CYB5A, DAB2, DACH1, DDX17, DNAJB1, DNAJC6, DOCK9, DSE, DUSP10, DUSP6, EDNRB, EFNB2, EIF1,
ELL2, EPAS1, FLRT3, FN1, FOLR1, FOXO4, FZD5, FZD7, G0S2, GBP2, GSTM3, H1-2, HLA-DQA1, HMOX1, ICAM1, ID2, IER3, IER5, IFI27, IFI6, IGF1R, IL1B, IL6, ISG15, JUN,
JUND, KIF5C, KLF10, LGMN, LGR5, LSR, LTA4H, MAFF, ME1, MFAP5, MIR22HG, MMD, MMP1, MMP3, MPPED2, MYO1B, NAMPT, NEU1, NFIL3, NPIPB3, OLFM1, OLFM4, PALLD, PEG10, PEX11A,
PLPP3, PRKAR2B, PRKCI, PTPRG, RAB11FIP1, RAB31, RAPGEF2, RBP4, RCAN1, RGS16, RHOB, ROBO1, RPS6KA1, RSRP1, SAT1, SDC2, SEL1L3, SEMA6A, SEPTIN10, SFTPC, SGCB, SGK1, SLC19A2, SLC2A3, SLC39A6,
SOX4, SPEN, SQSTM1, STAT1, STC1, STOM, SULT1C2, TCFL5, THBS1, TIMP3, TKT, TNFAIP3, TNFSF10, TPD52, TPP1, ZSCAN18

Down-regulated or lower (89):
- ADI1 (acireductone dioxygenase 1)
- ALDH5A1 (aldehyde dehydrogenase 5 family member A1)
- ANP32E (acidic nuclear phosphoprotein 32 family member E)
- APOBEC3B (apolipoprotein B mRNA editing enzyme catalytic subunit 3B)
- ARHGDIB (Rho GDP dissociation inhibitor beta)
- BIRC5 (baculoviral IAP repeat containing 5)
- CALML3 (calmodulin like 3)
- CBR3 (carbonyl reductase 3)
- CCNB2 (cyclin B2)
- CDK1 (cyclin dependent kinase 1)
- CDK2AP1 (cyclin dependent kinase 2 associated protein 1)
- COL6A1 (collagen type VI alpha 1 chain)
- COL6A2 (collagen type VI alpha 2 chain)
- DCK (deoxycytidine kinase)
- DKK1 (dickkopf Wnt signaling pathway inhibitor 1)
- DNAJC9 (DnaJ heat shock protein family (Hsp40) member C9)
- DTL (denticleless E3 ubiquitin protein ligase adapter)
- EPN2 (epsin 2)
- FABP5 (fatty acid binding protein 5)
- FOSL1 (FOS like 1, AP-1 transcription factor subunit)
- GINS1 (GINS complex subunit 1)
- HLA-DPA1 (major histocompatibility complex, class II, DP alpha 1)
- HMGA2 (high mobility group AT-hook 2)
- HMMR (hyaluronan mediated motility receptor)
- HPGD (15-hydroxyprostaglandin dehydrogenase)
- ICAM3 (intercellular adhesion molecule 3)
- IRAK1 (interleukin 1 receptor associated kinase 1)
- JADE2 (jade family PHD finger 2)
- KAT6B (lysine acetyltransferase 6B)
- KEAP1 (kelch like ECH associated protein 1)
- KLK11 (kallikrein related peptidase 11)
- KRT1 (keratin 1)
- KRT5 (keratin 5)
- LMNB1 (lamin B1)
- LOC100505650
- LSM5 (LSM5 homolog, U6 small nuclear RNA and mRNA degradation associated)
- LTF (lactotransferrin)
- MAL (mal, T cell differentiation protein (MAL blood group))
- MAPKAPK3 (MAPK activated protein kinase 3)
- MATN2 (matrilin 2)
- MEIS2 (Meis homeobox 2)
- MLLT11 (MLLT11 transcription factor 7 cofactor)
- MPO (myeloperoxidase)
- MRPL12 (mitochondrial ribosomal protein L12)
- MSLN (mesothelin)
- MUC16 (mucin 16, cell surface associated)
- MUC4 (mucin 4, cell surface associated)
- MUC5B (mucin 5B, oligomeric mucus/gel-forming)
- NIBAN1 (niban apoptosis regulator 1)
- NID1 (nidogen 1)
- NPM3 (nucleophosmin/nucleoplasmin 3)
- NR2F2 (nuclear receptor subfamily 2 group F member 2)
- NUP62 (nucleoporin 62)
- PAICS (phosphoribosylaminoimidazole carboxylase and phosphoribosylaminoimidazolesuccinocarboxamide synthase)
- PCLAF (PCNA clamp associated factor)
- PCNA (proliferating cell nuclear antigen)
- PKP1 (plakophilin 1)
- PLK1 (polo like kinase 1)
- PLTP (phospholipid transfer protein)
- POLE2 (DNA polymerase epsilon 2, accessory subunit)
- POLR2I (RNA polymerase II subunit I)
- PRKCA (protein kinase C alpha)
- PSMD9 (proteasome 26S subunit, non-ATPase 9)
- PSME2 (proteasome activator subunit 2)
- PTGDS (prostaglandin D2 synthase)
- PXN (paxillin)
- RPS4Y1 (ribosomal protein S4 Y-linked 1)
- RRM2 (ribonucleotide reductase regulatory subunit M2)
- SERPINF1 (serpin family F member 1)
- SHCBP1 (SHC binding and spindle associated 1)
- SIX2 (SIX homeobox 2)
- SLC5A6 (solute carrier family 5 member 6)
- SORBS3 (sorbin and SH3 domain containing 3)
- SORL1 (sortilin related receptor 1)
- SPARC (secreted protein acidic and cysteine rich)
- SPINK5 (serine peptidase inhibitor Kazal type 5)
- SPRR1A (small proline rich protein 1A)
- SPRR3 (small proline rich protein 3)
- SUV39H1 (SUV39H1 histone lysine methyltransferase)
- TCN1 (transcobalamin 1)
- TIMM9 (translocase of inner mitochondrial membrane 9)
- TMEM258 (transmembrane protein 258)
- TMF1 (TATA element modulatory factor 1)
- TOP2A (DNA topoisomerase II alpha)
- TRIP13 (thyroid hormone receptor interactor 13)
- TYMS (thymidylate synthetase)
- USP13 (ubiquitin specific peptidase 13)
- XPO7 (exportin 7)
- ZWINT (ZW10 interacting kinetochore protein)
